Organism: Rattus norvegicus
Source: Enrichr library Drug Perturbations from GEO 2014
Set type: genes differentially expressed after treatment with a drug or compound
Resource: http://www.ncbi.nlm.nih.gov/geo/

Up-regulated or higher (113):
Rps15 Gadd45g Rps6 Ppia Hpd Rpl37a-ps12 BM384301 Spp1 Rps21 Xbp1 Tsc22d1 AW524563 Cyp4a3 Rpl30 Snx18 AI598434 Cdc42 Txnip Klf15 LOC100363838 Igfbp1 Retreg1 B2m Skp1 Rbp4
Rpl10 AW520410 Coxfa4 Edem1 Zfp36 Eif4ebp2 Cited2 Aass Sesn1 Rps10 Hao2 Adh1c Tmsb4x Per1 Arhgap17 Ifi27 Rps23 Amd1 Ifi27l2a Rps20 Ctnnb1 Dusp1 Rpl27a Ctsd Mat2a
Pck1 Cyp4a8 Nfkbia Etnk1 Rps13 AI237685 F3 C1s AI102618 Rps3a Tuba1b Aspa Hspa5 Comt BM387574 Ddit4 Tgm2 Sdha BF396512 Cdc42ep2 Coq10b Ehhadh Fam43a Rpl9 Mgp
Rpl35 Snx5 Rps11 Aadat Tst Jun Ifitm3 Ugdh Rpl17 AI407719 Mt2 Ppcs Eef1a1l1 Tsc22d3 Mcl1 Rps12 Hspa8 Rin2 Errfi1 Rps7 Rpl7 S100a11 BE097926 Klf9 Rhob
Vmp1 Herpud1 Depp1 Pim3 Klf2 Tubb4b Rpl6 Pptc7 Gucd1 Usp2 Cubn Rgcc Slc25a25

Down-regulated or lower (89):
Atp6v0c Pter Nat8 Nat8b Clcnkb Acat1 Gpx1 Slc25a39 mt-Co1 Srrm2 Hoxd9 Calb1 Glud1 Fbp1 Ctsa Slc25a3 Naglt1 Hba-a2 Slc11a2 Chchd10 Plau mt-Nd3 Cndp2 Fahd1 Uqcrfs1 Podn
Mtarc2 Aldoa Rpl19 Ccdc6 Idh1 Slc22a8 Agxt2 Gclc Akr7a3 Tpmt Itm2b Ak2 G0s2 AI008646 Spint2 LOC100366119 Actb Ldhb Fth1 mt-Cytb Cycs Sord Gnas Atp5mc2 Slc4a4
Akr1a1 Cyp2e1 AI008409 Slc34a1 Zfp36l1 Ptms Sdhd Gpx3 RT1-A3 Gls Nudt4 Sult1c2a Amacr Pth1r Dab2 Aldh2 Slc26a1 Atp5mc3 Aco2 Aldh4a1 Prlr Aldh7a1 Bri3 Slc25a10 Gapdh
Lactb2 Acadm Dcxr Gstt3 Prkaa2 AA892765 Crtap Atp1b1 Smim24 AI180340 Anpep Ddx6 Cox5b

Gene set: methylprednisolone rattus norvegicus gpl341 gds964 chdir
Study: GDS964
